# solasodine-3749

Organism: Homo sapiens
Source: Harmonizome dataset CMAP Signatures of Differentially Expressed Genes for Small Molecules
Set type: small molecule perturbation
Association: gene-small molecule associations by differential expression of gene following small molecule perturbation
Measurement: gene expression by microarray

Increased expression (99):
- A4GALT (alpha 1,4-galactosyltransferase (P1PK blood group))
- ACO2 (aconitase 2)
- ACRV1 (acrosomal vesicle protein 1)
- ADAMTS13 (ADAM metallopeptidase with thrombospondin type 1 motif 13)
- AFF1 (ALF transcription elongation factor 1)
- AFF4 (ALF transcription elongation factor 4)
- ALOXE3 (arachidonate epidermal lipoxygenase 3)
- ALX3 (ALX homeobox 3)
- ANKLE2 (ankyrin repeat and LEM domain containing 2)
- AQP3 (aquaporin 3 (Gill blood group))
- BBC3 (BCL2 binding component 3)
- BST1 (bone marrow stromal cell antigen 1)
- CCL8 (C-C motif chemokine ligand 8)
- CD101 (CD101 molecule)
- CD6 (CD6 molecule)
- CFB (complement factor B)
- CHIA (chitinase acidic)
- COL1A2 (collagen type I alpha 2 chain)
- COL4A3 (collagen type IV alpha 3 chain)
- CPN2 (carboxypeptidase N subunit 2)
- CRISP2 (cysteine rich secretory protein 2)
- CYBA (cytochrome b-245 alpha chain)
- CYLC1 (cylicin 1)
- CYP2A6 (cytochrome P450 family 2 subfamily A member 6)
- DCN (decorin)
- DEFA4 (defensin alpha 4)
- DNAAF1 (dynein axonemal assembly factor 1)
- DNAJC16 (DnaJ heat shock protein family (Hsp40) member C16)
- DPF1 (double PHD fingers 1)
- DPY19L1 (dpy-19 like C-mannosyltransferase 1)
- DSCAM (DS cell adhesion molecule)
- EPHB1 (EPH receptor B1)
- EPS8L1 (EPS8 signaling adaptor L1)
- ERC2 (ELKS/RAB6-interacting/CAST family member 2)
- EXOC6B (exocyst complex component 6B)
- EYA4 (EYA transcriptional coactivator and phosphatase 4)
- FRMD4B (FERM domain containing 4B)
- FTCD (formimidoyltransferase cyclodeaminase)
- FZD1 (frizzled class receptor 1)
- GDF5 (growth differentiation factor 5)
- GGT1 (gamma-glutamyltransferase 1)
- GJA9 (gap junction protein alpha 9)
- GPR135 (G protein-coupled receptor 135)
- HEMK1 (HemK methyltransferase 1, mitochondrial release factors N(5)-glutamine)
- IDS (iduronate 2-sulfatase)
- IL36A (interleukin 36 alpha)
- IRF8 (interferon regulatory factor 8)
- ITGA8 (integrin subunit alpha 8)
- ITGB4 (integrin subunit beta 4)
- JAK3 (Janus kinase 3)
- KALRN (kalirin RhoGEF kinase)
- KANSL3 (KAT8 regulatory NSL complex subunit 3)
- KCND3 (potassium voltage-gated channel subfamily D member 3)
- KCNN2 (potassium calcium-activated channel subfamily N member 2)
- KLF9 (KLF transcription factor 9)
- LRRFIP1 (LRR binding FLII interacting protein 1)
- MEG3 (maternally expressed 3)
- MFAP2 (microfibril associated protein 2)
- MLANA (melan-A)
- MYL3 (myosin light chain 3)
- NR4A3 (nuclear receptor subfamily 4 group A member 3)
- NUP188 (nucleoporin 188)
- OR2B6 (olfactory receptor family 2 subfamily B member 6)
- PAWR (pro-apoptotic WT1 regulator)
- PBX2 (PBX homeobox 2)
- PCDH11X (protocadherin 11 X-linked)
- PCDHGA10 (protocadherin gamma subfamily A, 10)
- PDIA2 (protein disulfide isomerase family A member 2)
- PLAAT2 (phospholipase A and acyltransferase 2)
- PRKACA (protein kinase cAMP-activated catalytic subunit alpha)
- PSG11 (pregnancy specific beta-1-glycoprotein 11)
- PSG4 (pregnancy specific beta-1-glycoprotein 4)
- PTGS1 (prostaglandin-endoperoxide synthase 1)
- PYY (peptide YY)
- RAB3D (RAB3D, member RAS oncogene family)
- RAB6A (RAB6A, member RAS oncogene family)
- RB1 (RB transcriptional corepressor 1)
- RHAG (Rh associated glycoprotein)
- RPL7 (ribosomal protein L7)
- SAG (S-antigen visual arrestin)
- SDS (serine dehydratase)
- SERPINB13 (serpin family B member 13)
- SERPINB3 (serpin family B member 3)
- SFTPB (surfactant protein B)
- SLC44A1 (solute carrier family 44 member 1)
- SLC4A4 (solute carrier family 4 member 4)
- SMO (smoothened, frizzled class receptor)
- SOCS7 (suppressor of cytokine signaling 7)
- SP110 (SP110 nuclear body protein)
- SULT4A1 (sulfotransferase family 4A member 1)
- TAGLN3 (transgelin 3)
- TCL6 (T cell leukemia/lymphoma 6)
- TNKS (tankyrase)
- TNPO2 (transportin 2)
- TRA (T cell receptor alpha locus)
- TRD (T cell receptor delta locus)
- TRIM15 (tripartite motif containing 15)
- TYMP (thymidine phosphorylase)
- USP22 (ubiquitin specific peptidase 22)

Decreased expression (100):
HERC3, ADAP2, TAOK1, TNS2, PRSS8, ATAD5, TEP1, ZNF8, H1-3, IFIT2, ASIC3, BAHCC1, RTL10, OR7E156P, CARD8, SLITRK5, CDH7, SLC29A3, GNG7, CAMKMT, CORO1A, SLC46A3, ABHD17B, ETV6, NPFFR1,
HAUS2, NPY1R, CPZ, FBXO2, PLA2G15, CD70, ME3, SAYSD1, GABBR1, RHOBTB2, SMG1, VLDLR, H4C3, ALDH3A1, R3HCC1L, ZNF721, DNAH7, METTL16, FBXL7, ELSPBP1, MNX1, TCN1, SLC3A1, KCNJ2, HROB,
DHRS9, LIN7B, ETNK2, RPGRIP1L, TSPAN2, TPCN1, CFAP45, VEZT, SELL, LZTR1, TRAIP, ZNF268, BEND5, IRF2BP1, LRRC37A3, LRFN4, DRC4, IL11RA, ITPKA, SCN8A, SCG2, KDM8, DGCR11, GTF2A1, ZNF639,
DPF3, ST3GAL5, GSDMD, DDIT4, ODAD2, FBRS, ERMP1, KRT8P12, ODF2, LMCD1, ZNF573, MMP3, RAB11FIP1, CDK6, GIT1, FAAP100, BDKRB1, BTBD8, RNF125, SMARCD3, FGF23, MMP2, MGC12488, UBQLN4, S100A3
